Organism: Homo sapiens
Source: CM4AI KOLF21J CRISPRi Gene Perturbation Atlas, Harmonizome

Up-regulated genes (237):
ACOD1, ADAM18, ADAMTSL2, ADAMTSL5, ADRA1B, AFF2, ALK, AMER2, AMPD1, ANKRD62, APLNR, ARL13A, ATP5F1B, BATF, BPIFB2, C11orf91, C17orf78, C4orf36, C5AR2, CACNG3, CARD18, CARNS1, CASP5, CCL15, CCL27,
CCN5, CCNO, CDRT15L2, CEACAM20, CEBPE, CEP295NL, CFAP184, CFHR1, CHIT1, CIBAR2, CLEC2A, CLEC6A, CNOT6, COPS3, CPA2, CPLX1, CSRNP3, CST1, CST7, CTSW, DENND4A, DMAC2L, DMRT1, DNAJC5G, DOK2,
DRD2, DRD5, DYRK4, ELAPOR2, ENTPD8, EPHB3, FANCC, FASTKD2, FBXO39, FBXO7, FDXR, FGF6, FGL2, FNTA, FOXJ1, GAL3ST1, GALNT5, GARIN4, GATA1, GBP4, GFAP, GOLGA6D, GPR52, GPR85, GSC2,
GSTA3, H2BW2, H3C2, HAT1, HBE1, HEPH, HHLA2, HMX1, HSBP1, IL12RB1, IL18R1, IL1RN, IRX5, ITIH2, JCAD, KCNAB1, KCNJ1, KCNN4, KIF11, KLRF2, KPNA2, LARGE1, LCN15, LMBRD1, LOC122319696,
LPAR4, LRRC31, LRRC74B, LRRD1, LST1, MARCHF7, MBIP, MKI67, MOGS, MRC1, MUC16, MUC5B, MYF6, MYH6, MYO1G, MYOM2, MYOM3, MYT1L, NACA2, NCAPG, NCR3, NME9, NOL10, NPFF, NPIPA3,
NPPC, NR1H3, NRN1, NSUN3, NTRK1, NUDCD2, NXNL1, NYAP2, OAS2, OC90, OCM2, ODAD1, OR14A2, OR2A42, OR52N4, OR52P1, OR56B1, OTUD6A, PAPSS1, PAX7, PCDHGA4, PDC, PEX10, PGA5, PGAP2,
PI16, PNPLA1, POLR2J2, PPP1R3A, PPY, PRH1, PRKAG3, PRSS57, PTGS2, PTH, QKI, RAB36, RAB5IF, RBBP6, RDH5, REEP6, REG1A, RHOJ, RICTOR, RLN3, ROS1, RP1L1, RPUSD4, RSPH6A, RSPO3,
RTBDN, RTL5, RTN4IP1, SAA2, SCN2B, SHISA8, SIX2, SLC35H1, SLC39A4, SLC43A2, SLC5A8, SLC6A20, SLCO1B1, SMIM22, SMPDL3B, SNTB2, SNX27, SPRR2B, SRGN, SRPX2, STAP1, STAT4, STMN4, STX19, SULT2A1,
SUPT20HL1, SYCP2, SYNGR4, TCF23, TECRL, TEX2, TH, TKTL1, TLE5, TMEM108, TMEM128, TMPRSS11F, TMPRSS7, TNFRSF13B, TNR, TPBGL, TRIM31, TRIM63, TRIM9, TRPV5, TSPO2, USP34, VN1R2, VSIR, WDR97,
WFDC1, YTHDC2, ZBED6, ZBTB11, ZC3H12D, ZMYND10, ZNF366, ZNF556, ZNF706, ZNF789, ZNF793, ZSCAN4

Silenced gene: HPDL
